Organism: Homo sapiens
Source: Enrichr library LINCS L1000 Chem Pert Consensus Sigs
Set type: genes differentially expressed after treatment with a drug or compound
Resource: https://maayanlab.cloud/sigcom-lincs/#/Download

Up-regulated or higher (247):
ABCB6, ABCC1, ABCC2, ABHD4, ACSL4, ACVR1, ADAM9, ADM, AK4, AKIRIN1, AKR1B10, AKR1C1, AKR1C2, AKR1C3, ALDH1A1, ALDH3A1, ALDOA, ANXA1, AREG, ARPP19, ASF1A, ASPH, ATF3, ATP13A3, ATP6V0B,
B3GNT2, B4GALT5, BCAT1, BHMT2, BLVRB, BNIP3, BTG3, CAP2, CAV2, CBR1, CBR3, CCDC86, CCNE2, CD2, CD8A, CD99, CDC25A, CDCA4, CDK2, CDKN1A, CES1, CHAC1, CLDN4, CLDN8, CLDND1,
CLU, CSRP2, CSTA, CXADR, CYP4F11, CYP4F3, DAD1, DEGS1, DHRS2, DIO2, DKK1, DNAJB1, DNTTIP2, DONSON, DSP, DTL, DUSP14, DUSP5, E2F3, ECI2, EDN1, EMC3, EMP1, EMX2, ENO2,
EPHX1, F2R, F2RL1, FABP7, FASTKD5, FCER1A, FGG, FOSL1, FOSL2, G0S2, G6PD, GABARAPL1, GATAD2A, GBE1, GCLC, GCLM, GJA1, GLA, GLIPR1, GLRX, GLRX2, GLRX3, GLTP, GNLY, GOLGA7,
GPC3, GPRC5A, GPX2, GRWD1, GSR, GSTO1, GZMH, GZMK, HBEGF, HILPDA, HK1, HMOX1, HOPX, HSPB8, IFRD1, ISG20L2, ITM2A, JUN, KCMF1, KCTD9, KEAP1, KIAA0232, KRT15, KRT6A, KYNU,
LBH, LMO2, LPGAT1, LRP10, LYPD3, MAFG, MAP2, MAP2K1, ME1, MFAP1, MLLT11, MME, MSMO1, MTHFD2, NAMPT, NEDD9, NME1, NOTCH3, NPC1, NQO1, NQO2, NR0B1, NUP153, OSGIN1, OSMR,
P4HA1, PARP2, PEA15, PELO, PERP, PGAM1, PGD, PI3, PIP, PIR, PLIN3, PMAIP1, POPDC3, PPIF, PPP2R1B, PRDX1, PRSS23, PSMA3, PSMB3, PSMB5, PSMD11, PSMD14, PSMD2, PSME3, PTHLH,
RAB3B, RAB5IF, RASGRP1, RBMS1, RCAN1, RGCC, RHCG, RIT1, RNF4, RRM2, S100A10, SAC3D1, SACS, SERPINB2, SF3B4, SFN, SFTPA2, SH3BGRL3, SHC1, SIK1, SLC2A1, SLC2A3, SLC3A2, SLC47A1, SLC7A11,
SMAGP, SNRPB, SOD1, SPART, SPATS2, SRPK1, STAM, STC1, STC2, STK17A, STOM, TACSTD2, TALDO1, TCN1, TIGAR, TKT, TM4SF1, TMEM109, TMEM14B, TMEM165, TNFRSF12A, TNFRSF1A, TPM4, TRAPPC3, TRIB1,
TRIB3, TRIM16, TSC22D2, TSKU, TSPAN5, TUBB, TUBB2A, TUFT1, TWF2, TXN, TXNRD1, UBE2A, UBL5, UCHL1, UFD1, UGDH, VLDLR, WNT5A, WWTR1, YRDC, ZNF468, ZYX

Down-regulated or lower (239):
PCK1, ARHGAP1, TIMP1, ID2, CDC20, TMEM176B, LGR5, ABCG1, TNFSF10, TENT5A, CLCA1, ASL, SLC17A9, NUCKS1, SLC4A4, RAMP1, PYCARD, IGFBP2, REPIN1, GOLGA8H, HMGB1, PPFIBP2, AUTS2, GSTZ1, KMO,
CLDN3, ICA1, VCAM1, OAS1, SIL1, HES1, INSIG1, PILRB, OLFML2A, HNMT, ATP2A3, NOX1, MAGEA3, POSTN, KIF20A, NPDC1, TSPAN4, HEPH, RSRP1, LMO3, ABAT, SREBF1, SIDT2, ARMCX2, LGALS4,
FUCA1, ZCCHC14, GSDMB, RGS16, PCSK6, BCHE, UGT2B15, DAAM2, TDO2, TMEM176A, HMGN2, ORAI3, TRMT5, ALDH6A1, SLC26A2, NUPR1, SPINK4, BRD8, LEFTY1, ASPM, NT5E, OLFM4, SUCLG2, HERPUD1, VPS35L,
CYBA, FBXW4, DGLUCY, ERAP2, GSE1, CHN2, DNASE1L3, PIK3IP1, ISG15, TFF3, NAP1L3, TST, HDAC6, SLC3A1, WDR13, PCMTD2, ASCL1, SERPINA5, KDELR3, IMPDH2, AVIL, SERPINF1, VPS13C, JCHAIN, CDK5RAP3,
PDGFRA, PTPRN2, MAGEA6, SPG11, TMT1A, NEK2, TIMELESS, TMEM135, CDC16, TCF25, TRIB2, KIF14, CD320, PLCB4, CDC25B, MAN1C1, SH3BGRL, FABP1, ANKRD10, MT1G, FXYD6, PBK, HMGCS2, JADE2, ARHGAP15,
MYB, SATB2, MAGED1, IRS2, IFI6, NFASC, MARCKS, MICAL1, ADIRF, STAT6, SLC2A6, PRUNE2, IGFBP4, SCN3A, IFITM1, AOC1, OBSL1, PCCA, WWOX, PYCR1, PRKCB, DLGAP5, AP2A2, ASS1, CXCL12,
MT1F, PSRC1, OARD1, ASXL2, SLC12A2, CENPE, SSR4, PRAF2, SPINT2, PLA2G2A, SORL1, USP11, SLC35E2B, RUBCNL, RNASET2, ADI1, EPB41L4B, ENPP2, CIRBP, UGT2B17, BUB1, ECH1, CFTR, KRT20, CAPN3,
HMMR, PLEKHB1, RET, IFIT1, TNFRSF17, ZG16, PI4KA, RPS6KA2, LGALS3BP, RNASE1, CTSK, CRELD2, PTP4A3, MUC2, C7, PAN2, UPF3A, RELB, MT1E, DLK1, PURA, TMX4, NFKBIA, CCNB2, BGN,
DEPTOR, ADA2, ALG13, P2RX4, DMXL2, MGP, PDE9A, FEZ1, CDH17, TPCN1, CIT, TUBGCP3, BTG1, APOBEC3B, AMDHD2, TPP2, TNS3, HMGB3, COG4, CPE, CENPF, CAVIN3, MT1H, SLC38A10, NFKB1,
PLK1, PLXND1, IFI27, EMILIN1, LUM, MT1HL1, FBP1, GALNT7, ADGRE5, NAGLU, AP1G2, HMGN3, BIK, RRBP1

Gene list: MLN-4924
